Set: trichostatin A-1659
Species: Homo sapiens
Database: Harmonizome dataset CMAP Signatures of Differentially Expressed Genes for Small Molecules
Set type: small molecule perturbation
Association: gene-small molecule associations by differential expression of gene following small molecule perturbation
Measurement: gene expression by microarray

Increased expression (98):
ACSBG1, ADD3, AGFG2, AHNAK2, ALDOC, ARID3B, ARMCX2, BACE1, BAIAP3, BCL6, CCDC28A, CDKN1C, CDKN2D, CEP104, CLGN, CORO1A, CRISPLD2, CSRP2, CXADR, CYB5R1, CYLD, CYP46A1, DHRS2, DLX2, DNAJB4,
DNAJC12, DNAJC6, DPYSL4, DYRK3, EFNB3, ELOVL4, EPOR, FKBP1B, FYN, GCHFR, GEM, GFPT2, GLDC, GLRX, GLS, GTF2B, HEY1, HSD17B11, HSPA2, IGFBP3, ITPR1, JAKMIP2, KIAA0513, KIFAP3, LIMA1,
LYST, MAPRE2, MLF1, MMD, NEU1, NPC1, NXN, OASL, OLFML2A, PADI3, PCDH9, PIK3CD, PLCG2, PMEL, PPM1E, PPP2R3A, PRPH, REEP1, RGL1, RGS2, RPL3L, RTN2, RUNDC3B, SAT1, SELENOP,
SERPINB9, SERPINI1, SH3GL3, SIRT4, SLC17A7, ST3GAL5, STK17A, SYT11, TBXA2R, TENT5C, TMSB15A, TNFAIP8, TUBA4A, TUFT1, TXNIP, ULBP2, WDR19, WDR47, WIPI1, ZCCHC24, ZDHHC11, ZNF10, ZNF204P

Decreased expression (100):
- TRIB1 (tribbles pseudokinase 1)
- BANP (BTG3 associated nuclear protein)
- TNFRSF1A (TNF receptor superfamily member 1A)
- IRS1 (insulin receptor substrate 1)
- IRX5 (iroquois homeobox 5)
- TRIM8 (tripartite motif containing 8)
- FOXC1 (forkhead box C1)
- STC2 (stanniocalcin 2)
- SETD1B (SET domain containing 1B, histone lysine methyltransferase)
- NUAK1 (NUAK family kinase 1)
- ZC3H4 (zinc finger CCCH-type containing 4)
- CBR3 (carbonyl reductase 3)
- GATA3 (GATA binding protein 3)
- ATAD2B (ATPase family AAA domain containing 2B)
- ZBED1 (zinc finger BED-type containing 1)
- ACKR3 (atypical chemokine receptor 3)
- NCOA6 (nuclear receptor coactivator 6)
- LRP8 (LDL receptor related protein 8)
- TSKU (tsukushi, small leucine rich proteoglycan)
- ZIC1 (Zic family zinc finger 1)
- PRR15L (proline rich 15 like)
- ADRA2C (adrenoceptor alpha 2C)
- DKK1 (dickkopf Wnt signaling pathway inhibitor 1)
- PTPN9 (protein tyrosine phosphatase non-receptor type 9)
- LMNB1 (lamin B1)
- MCM9 (minichromosome maintenance 9 homologous recombination repair factor)
- AP5S1 (adaptor related protein complex 5 subunit sigma 1)
- CCND1 (cyclin D1)
- ZNF692 (zinc finger protein 692)
- MICALL1 (MICAL like 1)
- BCL2L2 (BCL2 like 2)
- CHST15 (carbohydrate sulfotransferase 15)
- TSSC4 (tumor suppressing subtransferable candidate 4)
- EFNA1 (ephrin A1)
- PAGR1 (PAXIP1 associated glutamate rich protein 1)
- COIL (coilin)
- CDT1 (chromatin licensing and DNA replication factor 1)
- MEPCE (methylphosphate capping enzyme)
- GTF2I (general transcription factor IIi)
- AKAP8 (A-kinase anchoring protein 8)
- FOXD1 (forkhead box D1)
- UBXN8 (UBX domain protein 8)
- VPS54 (VPS54 subunit of GARP complex)
- ADNP (activity dependent neuroprotector homeobox)
- TRPS1 (transcriptional repressor GATA binding 1)
- SLC29A2 (solute carrier family 29 member 2)
- MACROH2A2 (macroH2A.2 histone)
- CTCF (CCCTC-binding factor)
- GPRC5C (G protein-coupled receptor class C group 5 member C)
- TNS3 (tensin 3)
- ZHX2 (zinc fingers and homeoboxes 2)
- TLCD3A (TLC domain containing 3A)
- SNHG20 (small nucleolar RNA host gene 20)
- JADE3 (jade family PHD finger 3)
- KMT5B (lysine methyltransferase 5B)
- INHBB (inhibin subunit beta B)
- SREK1 (splicing regulatory glutamic acid and lysine rich protein 1)
- FOXA1 (forkhead box A1)
- UBTF (upstream binding transcription factor)
- BRINP3 (BMP/retinoic acid inducible neural specific 3)
- POGK (pogo transposable element derived with KRAB domain)
- GTF2IRD1 (GTF2I repeat domain containing 1)
- ZMIZ1 (zinc finger MIZ-type containing 1)
- YAP1 (Yes1 associated transcriptional regulator)
- UBL4A (ubiquitin like 4A)
- EXOSC10 (exosome component 10)
- MSL1 (MSL complex subunit 1)
- CDKN1B (cyclin dependent kinase inhibitor 1B)
- XBP1 (X-box binding protein 1)
- MYC (MYC proto-oncogene, bHLH transcription factor)
- NRIP1 (nuclear receptor interacting protein 1)
- SCRN1 (secernin 1)
- RASGRP1 (RAS guanyl releasing protein 1)
- ST3GAL1 (ST3 beta-galactoside alpha-2,3-sialyltransferase 1)
- ELF4 (E74 like ETS transcription factor 4)
- BCAR3 (BCAR3 adaptor protein, NSP family member)
- CTDSP1 (CTD small phosphatase 1)
- TGIF1 (TGFB induced factor homeobox 1)
- SRSF4 (serine and arginine rich splicing factor 4)
- SMAD7 (SMAD family member 7)
- FJX1 (four-jointed box kinase 1)
- SEMA4C (semaphorin 4C)
- AMIGO2 (adhesion molecule with Ig like domain 2)
- NPY1R (neuropeptide Y receptor Y1)
- GABPB1 (GA binding protein transcription factor subunit beta 1)
- KEAP1 (kelch like ECH associated protein 1)
- TMEM268 (transmembrane protein 268)
- NACC2 (NACC family member 2)
- PHLDA3 (pleckstrin homology like domain family A member 3)
- TRIM16 (tripartite motif containing 16)
- TRIB3 (tribbles pseudokinase 3)
- GRWD1 (glutamate rich WD repeat containing 1)
- USP21 (ubiquitin specific peptidase 21)
- PLEKHO1 (pleckstrin homology domain containing O1)
- EGR3 (early growth response 3)
- ZNF32 (zinc finger protein 32)
- CBFA2T3 (CBFA2/RUNX1 partner transcriptional co-repressor 3)
- GMEB2 (glucocorticoid modulatory element binding protein 2)
- IRX4 (iroquois homeobox 4)
- SLC6A14 (solute carrier family 6 member 14)
